# Allylamine-75 mg/kg in Water-Rat-Heart-1d

Organism: Rattus norvegicus
Source: Enrichr library DrugMatrix
Set type: genes differentially expressed in rat or human cells and tissues after a compound
Resource: https://ntp.niehs.nih.gov/drugmatrix/

Up-regulated or higher (295):
Actn2, Ehd4, Tcp11l2, Cd36, F2r, Casq1, Ankrd10, Ciapin1, Miga2, Aldh6a1, Urgcp, Npc2, C1qa, Cavin1, Myh9, Glul, Bag3, Slc25a20, Hspb6, Tgm2, Popdc2, Ramp2, Acvr2b, Mat2b, Adamtsl4,
Crat, Eef1g, Tob2, Wdr13, Irf2bpl, Hspb8, Sorbs1, Idh3g, Ucp2, Snrpel1, Rps8, Lamtor1, Hdac7, Slco2b1, Tie1, Retreg1, Snx33, Jade1, Tmcc2, Rai14, Pnpla2, Hmga2, Ehd1, Ywhag, Khdc4,
Cux1-ps1, Pcyt1a, Vim, Kmt2b, Mag, Sh3bgr, Nek7, Pts, Cox18, Adra1b, Psmc1, Sh2d3c, Cryab, Tpt1, Alpk3, Rpl29, Pln, Gpx3, Plcg1, Ldb3, Polr2c, Ephx2, Pfkm, Lmo4, Pcmtd2,
Ppfibp1, Depp1, Egln1, Pcolce, Clic4, Pitpnm1, Numa1, Sdhb, Nr1h2, Rpl12, Arhgdib, Slpi, Ttn, Gja1, Kdelr1, Cd63, Cep85, Ccnd2, Mgp, Tacr1, Phlda3, Git1, Nr0b2, Smyd2, Capn15,
Ibsp, Arid2, Ctdsp1, Dlat, Klf9, Trak2, Psme4, Hmox1, Enpep, Mgat3, Lamb2, Cox6a2, Hspb7, Mpst, Mylk3, Ppp3r1, Myl3, Acads, Ufsp2, Kmt5a, Itgb1, Ldha, Ndufb7, Optn, Cltc,
Bpgm, Acadl, Apoe, Pdk2, Eci3, Sec31a, Jam2, Mif, Map2k5, Shank3, Sert1, Ndufaf8, Slc4a3, Ivns1abp, Hand1, Fcgrt, Fkbp1a, Pfdn2, Ppp1cb, Gsr, Rps17, Araf, Penk, Trak1, Ppp1r3c,
Pabir1, Phospho1, Cox5a, Ppp2r1b, Ndufa3, Ndel1, Rps6, Commd9, Uqcrh, Ctsd, Baat, Rpl32, Cib2, Slain2, Slc25a3, Dusp7, Col6a1, Tmed9, Mbd3, Dapk1, Nnt, Tnfsf12, Jtb, Slc6a8, RGD1561181,
Egln3, Sgta, Palm2akap2, P4hb, Rgs5, Kcna2, C17h6orf62-ps1, Mtus1, Bach1, Folr1, Rack1, LOC690109, Glod5, Inha, Dstn, Slc2a4, Got2, Psmd2, Prdx2, Dmac2, Slc12a7, Map4k2, Ckm, Srsf5, Calm2,
Obscn, Pde4dip, Sdhd, Tmod1, Lrpprc, Ndufb11, Cdip1, Gpcpd1, Pccb, Ap2m1, Mfn1, Eif2b4, Ergic1, Cdv3l1, Ppif, Atp5po, Tle5, Myh11, Atp5mf, Arl6ip5, Svip, Hspa8, Mrpl18, Csrp3, Cfl1,
Prph, Adprhl1, Psme1, Pi16, Dsp, Ldhb, Msl3, Gpc1, Chst10, Asic3, Tcf4, Gabarap, Vdac3, Map1a, Vegfb, Pttg1ip, Fitm1, Flna, Poglut3, Rab11fip5, Ubqln4, Fhl2, Prkar1a, Trim72, Alas2,
Arhgap21, Herpud1, Nedd4, Csrp1, Rps3a, Ndufs2, Ybx3, Cisd1, Itga7, Foxa3, Cisd3, Clic2, Ypel3, Rabl6, Sorbs2, Klc4, Mims1, Adora3, Sod1, Ube2r2, Sptbn1, Scn1b, Kcnt1, Cox17, Dusp3,
Rcan2, Ogt, Perp, Slc38a2, Ybx1, Eif4g2, Wnt5b, Plekhf1, Rtn1, Banf1, Tln1, Mpp1, Dcn, Tmem256, Gstp1, Casq2, Acox1, Ppp1r18, Tns1, Smpd1

Down-regulated or lower (304):
Abca1, Acaa2, Acadm, Acadvl, Acot13, Acsl1, Acta1, Acta2, Acy1, Adamts1, Akr1a1, Akr1b1, Akt1, Anapc11, Ankmy2, Ankrd13c, Anxa1, Apba2, Apoo, Arf4, Armc10, Atp1b1, Atp2b1, Atp5f1a, Atp5f1c,
Atp5f1d, Atp5mc2, Atp5pb, Bckdhb, Bola3, Bpnt1, Brd2, Bri3, Bsg, Btbd1, Btg2, Bzw2, Calm3, Card19, Cav1, Cavin3, Ccdc12, Ccdc47, Ccng1, Cd1d1, Cd74, Cdk19, Cert1, Chchd3, Ciao2b,
Cidea, Clybl, Col2a1, Col6a3, Commd8, Copb2, Cops6, Cops9, Cox7a2l, Cox7b, Cox8b, Cstb, Cul3, Cxxc5, Cycs, Ddx1, Ddx6, Decr1, Dennd5a, Dhrs7c, Dnaja2, Dnlz, Dnpep, Dpagt1, Dram2,
Eef1b2, Eif2s1, Eif5, Esd, Fabp4, Fam120a, Fam162a, Fmc1, Fth1, Fundc1, G0s2, Gadd45a, Gda, Gfm1, Gnat3, Gnb1, Grpel1, Gspt1, Gsta2, H1f0, Habp4, Hacd1, Hadh, Hcfc1r1, Hikeshi,
Hipk1, Hmgn1, Hmgn3, Hnrnpk, Hopx, Hprt1, Hrc, Hspe1, Idi1, Igfbp5, Immt, Ing4, Irx4, Itgb1bp2, Itm2c, Kansl2, Kgd4, Pnp, Lage3, Lamtor2, Laptm4b, Ldhal1, Lias, Lman1, LOC312678,
Ltbp4, Marchf6, Mcee, Mdh1, Mdh2, Mef2a, Memo1, Micos10, Mlip, Mpc1, Mrfap1, Mrpl11, Mrpl16, Mrpl17, Mrpl21, Mrpl28, Mrpl30, Mrpl32, Mrpl4, Mrpl41, Mrpl42, Mrpl43, Mrpl53, Mrps12, Mrps14,
Mrps23, Mrps24, Mrps25, Mrps35, Mrps7, Mrps9, Msrb1, Mtch2, Mtx2, Mxd4, Myadm, Ndufa10l1, Ndufa5, Ndufb10, Ndufb5, Ndufv2, Neurl2, Ngdn, Nlgn2, Nrep, Ntm, Pacc1, Pacsin2, Park7, Parl,
Pcbp1, Pdcd6, Pdcd6ip, Pdia3, Pdk1, Pdlim3, Pdp1, Pgk1, Phb2, Phpt1, Pitpnb, Plec, Plpp3, Pmvk, Pnpt1, Pole4, Popdc1, Ppa1, Ppp1r14c, Prc1, Prkd3, Psma1, Psma4, Psma6, Psmb10,
Psmb3, Psmb7, Psmc4, Psmd6, Psme2, Ptgis, Ptgr2, Ptpn11, Purb, Pxmp2, Rab11a, Rab11b, Rab5if, Raly, Ran, Rarres2, Rbis, Rbm39, Rfwd3, RGD1563521, RGD1564906, Rhoc, Rhot1, Rmnd5a, Rnf7,
Rpl10, Rpl10a, Rpl23, Rpl6, Rps11, Rps19, Rps20, Rrad, RT1-Da, Rtl8a, S100a13, S100a16, Samm50, Scp2, Sdcbp, Sdf4, Sec11a, Selenof, Selenop, Serbp1, Sf3b2, Sft2d1, Sirt5, Slc25a4, Smad5,
Smap2, Smim7, Snapin, Snrnp27, Snrpb, Snw1, Sod2, Sox18, Spink8, Srsf11, St3gal6, Stmn1, Sub1, Synj2, Tagln2, Tbca, Tceal8, Tfrc, Tigar, Timm10, Timm21, Tmed2, Tmem134, Tmem14c, Tmem212,
Tmem38a, Tmem80, Tnni3, Tnni3k, Tpm4, Tppp3, Trex1, Tsc22d1, Tsc22d4, Tsen34, Tspan3, Ttc1, Tubb4b, Tyrobp, Uba2, Ube2b, Ubl3, Ufl1, Uncx, Uqcrc2, Urod, Vdac2, Wdr1, Wdr18, Ywhah,
Zeb1, Zfand6, Zfp330, Zfp36l1
